# LJP006 HME1 3H-ZSTK-474-1.11

Organism: Homo sapiens
Source: Enrichr library LINCS L1000 Chem Pert
Set type: genes differentially expressed after treatment with a drug or compound
Resource: https://clue.io/

Up-regulated or higher (58):
ABHD4 ADGRG2 ANK3 ANXA1 ARID5B ATF3 BTG1 C6orf62 CCL20 CCNG1 CCNG2 CDC42 CDKN1B CDKN1C CEBPD CHI3L1 CHI3L2 CPA3 CXCL3 CYP1B1 DENND2D EAPP EFEMP1 EGR1 GATA2
GJA1 GPX3 HBB HBP1 JCHAIN KDM3A KLF9 KRCC1 LGALS3 LIMS1 LPL OPN3 PIK3IP1 PLA2G2A PNRC1 POSTN RGCC RGS1 RGS5 RPL36 SCYL3 SEMA3C SERPINA3 SFTPC SLC12A2
TCN1 TMEM204 TMT1A TNFSF10 TOMM20 TSC22D3 TXNIP XIST

Down-regulated or lower (38):
- DDX3Y (DEAD-box helicase 3 Y-linked)
- BEX1 (brain expressed X-linked 1)
- RRS1 (regulator of ribosome synthesis 1)
- ADO (2-aminoethanethiol dioxygenase)
- DDIT4 (DNA damage inducible transcript 4)
- NGRN (neugrin, neurite outgrowth associated)
- PFKP (phosphofructokinase, platelet)
- WFS1 (wolframin ER transmembrane glycoprotein)
- SNAP25 (synaptosome associated protein 25)
- COX17 (cytochrome c oxidase copper chaperone COX17)
- COL4A5 (collagen type IV alpha 5 chain)
- AKAP12 (A-kinase anchoring protein 12)
- CXCL9 (C-X-C motif chemokine ligand 9)
- SORD (sorbitol dehydrogenase)
- P2RX5 (purinergic receptor P2X 5)
- HSPH1 (heat shock protein family H (Hsp110) member 1)
- NXN (nucleoredoxin)
- MTCL1 (microtubule crosslinking factor 1)
- KDM5D (lysine demethylase 5D)
- NRIP1 (nuclear receptor interacting protein 1)
- CCNE2 (cyclin E2)
- YTHDF1 (YTH N6-methyladenosine RNA binding protein F1)
- SPRR3 (small proline rich protein 3)
- CTSZ (cathepsin Z)
- FEZ1 (fasciculation and elongation protein zeta 1)
- HHEX (hematopoietically expressed homeobox)
- KRT13 (keratin 13)
- TACSTD2 (tumor associated calcium signal transducer 2)
- PNMA1 (PNMA family member 1)
- DDAH1 (dimethylarginine dimethylaminohydrolase 1)
- MAT2A (methionine adenosyltransferase 2A)
- CDC25A (cell division cycle 25A)
- EIF1AY (eukaryotic translation initiation factor 1A Y-linked)
- HSPA1A (heat shock protein family A (Hsp70) member 1A)
- GNAS (GNAS complex locus)
- SLC20A1 (solute carrier family 20 member 1)
- CTPS1 (CTP synthase 1)
- GREB1 (growth regulating estrogen receptor binding 1)
